# A-Vietnam-1203_CIP048_RG3-2004(H5N1)mutPB2-627E_3Hour_None_GSE43203

Organism: Homo sapiens
Source: Harmonizome dataset GEO Signatures of Differentially Expressed Genes for Viral Infections
Set type: virus perturbation
Association: gene-virus associations by differential expression of gene following viral infection
Measurement: gene expression by microarray

Increased expression (300):
CCDC169 CEP290 MBNL2 TMEM229A SHB C1D MKRN9P CNTF SLU7 PRELID1 PHIP OASL IFFO1 IFNB1 SAV1 NPFF NEDD4L KRT20 GSTM2 CREBRF IFIT2 VAT1L PI3 GLYATL2 GJB7
NUFIP2 RUVBL1 DIS3 METTL21C JMJD1C MND1 MTIF2 LOC100507140 ZNF271P UPP1 EHBP1 RBBP6 IDI2-AS1 KLRG2 LCP2 MID1 BMPR2 PHC2 NIPBL FASTKD4 LEAP2 ADAM18 ZNF274 CDY2A RBM17
CHD2 CTNNA2 VSIG1 OLFM3 LNPK LOC157562 CD2AP TINAG BFSP2 CXCL10 CGREF1 MAP3K1 FOSL2 HAPSTR1 ADAMTS9 LOC220077 TMPRSS9 SLC35G5 RYBP PTEN KCNG4 FRMPD4 FECH UBAP1L PPM1B
TAF7 IFIT1 ASB14 KCTD1 SYCP2 PODNL1 RNF168 ANKRD12 ZC3H6 CYP3A4 USP47 MYH1 CFAP53 AVIL CLIC6 UQCR11 SLC16A9 NFIC LGSN MKLN1 OR6A2 AMZ2P1 GARNL3 SLC16A7 ZNF616
IGIP ARIH2 SERPINE3 SMARCA2 CCDC144A EPHA3 CNTNAP1 GCC2 CTXN3 BLZF1 PPM1G CDO1 FAM76B A4GNT TANC1 SGO1 RBPJ NRIP2 UTP23 PDCD6IP STPG4 POM121L4P MXD1 RO60 GCNA
CALN1 ANK2 FAM120AOS NFIA DCLK1 XRCC3 LEP MAP2K6 ST8SIA5 MUC19 LASP1NB IFIH1 UGT3A2 HBD BAHCC1 VEGFD SNHG11 DCAF10 TES GPR135 PNKD TGM2 CTLA4 SP110 MRPS35
AKAP9 ADRM1 RUNX1 LOC100506548 KLF6 RAB30 ERVW-1 ZNF585A AKT1S1 TAGLN3 SLC30A10 CNOT4 WFDC1 ZCCHC17 MIS18BP1 TPH2 SRSF10 RNMT GPX8 SZRD1 LAMB2P1 ZNF506 MYOCD RPS15A TMPRSS6
BARD1 TPM3 STK17B TMEM106A CACNA1D HES1 PPM1K BTN1A1 NBEA FASTKD1 UBE3A GCA CYP2C9 LEPROTL1 PDZD9 L3MBTL4 VGLL3 MAP4K1 TSPAN5 ZCCHC2 ARL2 OR51E2 PHLDA1 SMARCA5 MIA2
ZNF547 HAS1 THAP2 PPP1R15A LRTM3 ERRFI1 HSPA12B ZNF268 OLIG2 HDAC4 CHIT1 ZNF644 PYCR2 RBFOX1 ASPA ZNF92 PARP8 EI24 NLGN4Y FANCE SOX2 LYRM7 UNQ6494 GCOM1 CCL5
ERBB4 LOC100129397 PDPN RAN LYRM2 UBE3B C1GALT1 EGLN1 ZC3H12A TAS2R10 CXCL1 MAN1C1 ZNF678 OVOL1 EIF1AX KRT13 IBTK KLRA1P SEMA3A ZNF23 MAGEE2 MAGEH1 PROX2 MALL DNAJC19
VAPA RFX5 SUV39H1 CD1A JUN RPS7 ITPK1 LOC646626 DNAH8 PLA2G4F SCRN1 RMI1 ZNF738 REV3L SCYL2 EIF5 ADAMTS8 BTNL2 AMZ2 GC CDH13 CLDN8 TRA2B BRD9 IKZF2
FGF2 SMCHD1 PIN1 CRYGS UCP1 CTAGE1 MAGEC2 MTPN RPF1 ZNF525 CASR FMN2 MAP1A FNTA TCAIM FXR1 SLC38A2 ECE2 BCL6 ADARB2 TXK RIF1 KLF3 SPTB PNMA3

Decreased expression (300):
LOC100507022, ERLN, HSPA6, OBSCN, FUT9, NANOS1, TBC1D16, CD200, GFER, ZNF589, PTRHD1, REV1, GPAM, CCNYL1, SLC9A3-OT1, ZNF235, DYRK2, PARS2, AUNIP, DSTYK, SNX9, DERL1, RCAN3, RNF220, ZNF70,
BAIAP2L2, RBM33, VCPIP1, PCDHA5, CPEB2, DGLUCY, SHC2, MICB, KCNK18, ZSCAN20, TLX3, DCAF4, ARHGAP22, YLPM1, MFAP2, DTNBP1, GOSR2, PTCD1, LINC00602, KRT6B, NOL3, TMOD1, PYGO1, CDKN2A, ASB7,
NPHP4, NAA30, MRM3, NBR2, ASPSCR1, PPP1R3C, MRAP2, FUOM, NRBP2, PEX11A, CCDC40, AKAP17A, SHC4, SPRR4, DPY19L1, EIF4ENIF1, USP37, KLRC2, TBL2, NUDT3, ADAMTS20, FRMD8, ZBED4, ELOA, ACSF3,
AK2, KLHL25, BCLAF3, H2BC21, CHP1, MACIR, SIGLEC1, CROCCP2, AKAP5, SETMAR, MDM4, NOPCHAP1, GPRIN1, GPN2, SZT2, ALKBH4, RNF31, SIRT7, C8orf58, ZNF583, GOT1, ACP3, MFAP3L, SDHAP2, ANO2,
KHDRBS3, ISCA2, GTPBP2, CCDC149, DIDO1, ZFYVE1, RIOX1, AGK, ZNF708, RPS6KA2, TM7SF2, PCDHAC2, PPM1J, CCNJL, DCTN3, BCL11A, RAB9B, POFUT4, ELMO3, ZNF786, TNFRSF14, TFIP11, KCNV1, RTL6, RNF24,
PDC, RNASEH2A, SLC31A2, COG8, ZNF8, EHD2, LSS, PRSS58, FSHB, KIF1B, TMEM234, PPP2R2D, RGS2, RSPO2, ANAPC5, PAGR1, FUT4, ZNF398, RPL13, SMIM10L2A, SIK3, ZNF584, ZNF764, OSR2, CACNG1,
SNN, P4HTM, PCDHA1, LOC729887, CDC23, FGF20, PYGB, CHGB, ARHGEF10L, ZDHHC15, PLXND1, MICAL2, FAM168B, PRSS12, DNAJC28, COL22A1, LANCL2, LINC00115, ATP10D, PTPRE, ZNF595, LOC440434, METTL1, UVRAG-DT, USP3,
TBC1D19, ADAMTSL2, FHDC1, DSCR4, PRXL2C, AP5Z1, PLAA, PLPP1, RNF152, AARS2, ZNF444, TRAPPC2B, PLPP4, TTTY10, DNAJB14, DGKD, POLH, SLC38A10, ENDOD1, SLC16A2, TRIM27, NEXMIF, HMGCS2, DNASE1L2, C16orf95,
APOE, KCTD6, RWDD2A, HAUS3, NDNF, TBC1D13, L3MBTL1, ANKRD42, KDM5B, INPP4A, BET1L, LATS1, KCNN3, STXBP3, TM4SF20, FUT1, CORO7, GSC, GIMAP1, USP38, LINC00261, FAM193A, DFFB, PPM1E, TRIML2,
COQ8A, SLC26A6, RCOR1, SFXN5, TRIM32, LAPTM5, MOK, LGALS13, MIR181A2HG, SCGB1D2, CSTF1, L3MBTL2, MTX1, BAIAP2, GAS5-AS1, UBE2L3, ATP6V1G1, ELOVL5, GREM2, PPP3CC, TENT4A, PMCH, DEPDC5, ACOT9, SIX1,
ATF2, OR3A1, TP53I3, PABPN1, SNX29P2, NCS1, IL6R, ZNF597, CEP85L, MXD4, KCNK1, TSR1, RICTOR, METTL13, MCF2, DEPP1, HTRA2, KIAA1328, RTL5, LYSMD4, WSB2, SRPRA, MCF2L-AS1, NINL, PHF23,
DOP1B, CLEC7A, PPM1F, CDH8, LOC100288860, USE1, RNF34, RAB43, ZFY, ZNF641, MRPL20, RAB11FIP5, ZNF451, CCND2, GCLC, BTRC, ERCC4, TRIM11, MRAS, KCNJ2-AS1, SYNGR3, WDR19, FGF1, ECHS1, LRPAP1

Study: GSE43203
Link: http://www.ncbi.nlm.nih.gov/geo/query/acc.cgi?acc=GSE43203
